Set: CRCGN015_MCF10A.WT.HP_24H:P10
Species: Homo sapiens
Database: Harmonizome dataset Carcinogenome Chemical Perturbation Carcinogenicity Signatures
Description: megestrol 99.64 um perturbation at 24 h in MCF10A.WT.HP (Carcinogenome)
Set type: small molecule perturbation
Association: gene-small molecule perturbation associations by differential expression of gene following small molecule perturbation
Measurement: gene expression by L1000 assay

Increased expression (27):
PPARG, SYNGAP1, RALA, EDEM1, FHL2, COL4A1, ACAA1, EPN2, CALU, NCK2, GFOD1, IER3, PLIN1, FAT1, MMD, CREB3L2, SERPINE1, REV1, FNDC3B, ADIPOQ, RBP4, MLLT11, DUSP4, FABP4, DUSP6,
IL4R, G0S2

Decreased expression (50):
- TM9SF3 (transmembrane 9 superfamily member 3)
- TRAPPC3 (trafficking protein particle complex subunit 3)
- GADD45B (growth arrest and DNA damage inducible beta)
- RGS2 (regulator of G protein signaling 2)
- SLC35F2 (solute carrier family 35 member F2)
- PSIP1 (PC4 and SRSF1 interacting protein 1)
- MRPS15 (mitochondrial ribosomal protein S15)
- RALGDS (ral guanine nucleotide dissociation stimulator)
- EXOSC4 (exosome component 4)
- CORO1A (coronin 1A)
- BPHL (biphenyl hydrolase like)
- DNAJC7 (DnaJ heat shock protein family (Hsp40) member C7)
- HSD17B11 (hydroxysteroid 17-beta dehydrogenase 11)
- BID (BH3 interacting domain death agonist)
- ADRB2 (adrenoceptor beta 2)
- DNAJB1 (DnaJ heat shock protein family (Hsp40) member B1)
- HSD17B10 (hydroxysteroid 17-beta dehydrogenase 10)
- PRKAG1 (protein kinase AMP-activated non-catalytic subunit gamma 1)
- AGO1 (argonaute RISC component 1)
- CTSD (cathepsin D)
- STYXL1 (serine/threonine/tyrosine interacting like 1)
- LOC102724594 (U2 small nuclear RNA auxiliary factor 1 like 5)
- NFKBIA (NFKB inhibitor alpha)
- STXBP2 (syntaxin binding protein 2)
- ZMYM4 (zinc finger MYM-type containing 4)
- DNM2 (dynamin 2)
- PINLYP (phospholipase A2 inhibitor and LY6/PLAUR domain containing)
- COPS7A (COP9 signalosome subunit 7A)
- IL2RG (interleukin 2 receptor subunit gamma)
- DHRS7B (dehydrogenase/reductase 7B)
- COG7 (component of oligomeric golgi complex 7)
- ZNF428 (zinc finger protein 428)
- CD4 (CD4 molecule)
- PAFAH1B3 (platelet activating factor acetylhydrolase 1b catalytic subunit 3)
- CHMP6 (charged multivesicular body protein 6)
- METRN (meteorin, glial cell differentiation regulator)
- DLST (dihydrolipoamide S-succinyltransferase)
- EMD (emerin)
- POLR2I (RNA polymerase II subunit I)
- GTF2H4 (general transcription factor IIH subunit 4)
- IPO13 (importin 13)
- KIAA0513 (KIAA0513)
- GATD3 (glutamine amidotransferase class 1 domain containing 3)
- CDCA8 (cell division cycle associated 8)
- TCEAL4 (transcription elongation factor A like 4)
- NOSIP (nitric oxide synthase interacting protein)
- SF3A3 (splicing factor 3a subunit 3)
- ARRB2 (arrestin beta 2)
- PPIE (peptidylprolyl isomerase E)
- TNIP1 (TNFAIP3 interacting protein 1)
